ZWINT
Homo sapiens, Harmonizome dataset CM4AI KOLF21J CRISPRi Gene Perturbation Atlas

ZW10 interacting kinetochore protein. This gene encodes a protein that is clearly involved in kinetochore function although an exact role is not known. It interacts with ZW10, another kinetochore protein, possibly regulating the association between ZW10 and kinetochores. The encoded protein localizes to prophase kinetochores before ZW10 does and it remains detectable on the kinetochore until late anaphase. It has a uniform distribution in the cytoplasm of interphase cells. Alternatively spliced transcript variants encoding different isoforms have been found for this gene. [provided by RefSeq, Jul 2008] (NCBI Entrez Gene Database, 11130)

Set type: gene perturbation
Association: gene-gene perturbation associations by differential expression of gene A following perturbation of gene B
Measurement: gene expression by RNA-seq

Increased expression (328):
ACBD4, SEMA3F, SEC14L5, TEX11, MSANTD1, SPARCL1, JOSD2, SRGAP3, ASB6, PAPPA2, TMPRSS6, SLC1A2, CLEC2L, ADAMTS18, SNX22, KCNAB2, NGFR, SLC22A14, GAGE10, SPDYE6, ZDHHC11B, ADORA1, NOX3, CDHR1, EME2,
CBFA2T3, CD1D, KCNJ13, CD163L1, HIGD1C, DISP3, SUSD2, HPCA, CA2, H3C1, SMIM18, LITAFD, C19orf85, WNT4, SLC49A3, C16orf86, RFPL2, PECAM1, PFKFB1, SLC60A1, SEC24C, MLXIPL, GREM1, GPR55, STOML1,
LURAP1L, CCDC38, COL7A1, SLC26A7, HLF, ANKK1, SACK1A, SHE, SOX7, LRRD1, LGR6, NECAB2, CFAP70, NECAB3, SPOCK2, UPK3A, SH2D7, CHRND, KNG1, AKR1C2, DUSP10, GJB5, SLC16A6, MANSC4, TNC,
SLC9C2, ASB16, FBLN5, ZNF233, KCNMB1, PKP3, CCDC62, ADTRP, TRIM15, CCNE2, PCDHB6, TDRD1, DGAT2L6, EFNA3, ZNF469, HES3, SFTPB, SERPINE3, MKX, TUBB8, LOC107986837, LAT, C1orf74, CAPN3, CNNM1,
TRPC7, DUSP8, C20orf202, TMPRSS4, NHLH1, BDKRB1, ZNF441, VSIG1, ZNF688, TOX2, GPX8, OPRM1, ROPN1L, KRABD3, SAXO5, DUSP13B, MDFIC2, SERTM2, TEKTIP1, FLACC1, BBOF1, TRMO, PNMA8B, STING1, DEFB108B,
ZNF70, TNFRSF11B, OR10AG1, RGS22, FAM43B, AMBP, TNFRSF1B, CRLF2, TOP3B, TFPI, ACTL8, DNAI2, ELAVL3, NCAN, TAS2R30, ELAC1, PIGA, SRL, LYSMD2, FCER2, IDO2, CCR4, FAM186A, C1QTNF9, BBS12,
LEF1, TLR8, NHLRC4, IL9, FAM162B, ZIC1, NPIPB9, HCN2, FAM178B, AMHR2, ZNF852, PLA2G4B, SLC52A1, KCNF1, SLC11A1, ARG1, CDH18, CDH12, CLEC4G, APBB3, FIBIN, DRD1, BAHCC1, MUC13, VWA3A,
KCNN4, ZNF540, PRSS3, TM9SF1, SSUH2, MORC1, PCDHGB2, TFAP2E, ENDOU, EBF1, TCEA3, DNAH12, ZFAND2B, CEBPE, TCEANC, RAD51AP2, LZTR1, MDGA1, PTH2R, SAMD5, SEL1L2, CDH22, PFN4, LOXHD1, MYLK4,
RAPGEF3, GLIPR1, GPR146, SERPINB2, FAM151A, ADAM11, GBX1, SMPD2, LIF, CD27, BCL2L15, ANKMY1, MAP6, AICDA, SLC36A3, SCNN1B, ART4, INPP1, FERMT3, PYGO1, TP63, CTSO, DAW1, UBXN11, SCN1A,
PTPN14, GNG3, ZNF396, NELL1, ALLC, GLDN, IL10RA, TWIST2, CACNA2D4, OTOL1, SGCA, RERGL, ANKRD40, CYP2C19, GRM6, NRSN1, POPDC3, LPP, IFITM10, NLRP3, SHBG, ADAM29, NLRP8, PPP1R3D, OR10G6,
MS4A12, TGM6, TIE1, MPZ, POU3F4, BMP2, OPN1SW, GSTT2, NUTM2E, DEMA1, CARD9, HMX1, TPPP, KPNA7, CLVS2, ZNF473, FGF18, DCHS2, HHIPL1, MAGEB17, GAD2, PXT1, FUT3, KCNU1, HES1,
BICRAL, YIPF4, BUD13, SPR, RUMY1, DYNLT3, ARMCX4, DYM, ZNF420, PTER, RIPOR3, ARHGEF3, TRIP6, FLRT1, ZIC3, FAM228B, KRR1, SPINK2, YJEFN3, IMPA2, PACSIN2, RNF125, NAV2, AKAP10, RAB1B,
SUPT6H, ADGRA3, CALM2, MAGED2, BBOX1, CDK6, THAP3, RAB6A, C2orf68, ATR, CXCL12, DHRSX, FOXA3, CRKL, HERC2, LMF1, ZNF565, GOSR2, ANKRD26, GPR63, GABRB3, TBC1D8, RNF111, GPR143, ST14,
MACROD2, ERG28, GNG2

Decreased expression (159):
MALRD1 SCAND3 HAUS3 VPS54 ADCK2 HPS6 PCID2 UQCRHL NAGS ZNF181 NOL6 MEF2A TRPV4 BEST1 ZNF324 TTPA PLXNA4 TK1 GABRG1 DNAJB5 TMSB15B EFEMP2 ZNF641 SLC25A22 TRIB3
GMPPB PRKAB1 USF1 SLC25A3 MEX3B B4GAT1-DT KCNAB3 ABO XKR5 MYH3 BORCS7 MCUB NAGPA LRFN4 LRFN3 OR2A42 C1orf116 ENPEP RAI2 ELF3 MBNL2 PGCKA1 LBHD1 TEDC1 FGF11
MATN2 KCTD17 SVOPL CSPG5 BAIAP2L2 TCEA1 ABCB8 KLHDC9 ZNF57 PLAC8L1 FBXL22 KANK3 TARBP2 ZNF382 CHST1 SLC25A35 TMBIM1 SFRP4 PICK1 EZH2 WASHC3 NUAK2 TSC22D3 IRAK1 ENY2
RTEL1 TP53I3 HSP90AA1 IMP4 RNPEP SLC48A1 FAT3 GABRP SNRPD2 AFF3 RFNG PTRH1 FBXL6 SOX2 UQCRFS1 TUBG1 FAM149A EXOSC7 UHMK1 CUTA ARHGEF5 PHF11 VPS18 EFCAB7 GPAM
ABITRAM ZNF589 ATP5MG XPO1 THAP7 DEUP1 TRMT2A MCOLN3 ADCY10 ADAMTSL1 TOM1 CA3 SMN1 GPR27 TSEN54 MAP2K2 NRXN1 SIK2 EIF5B NT5C3B CCDC66 TXNDC17 NR2F6 BCAP29 GSTZ1
FRMD6 PDZD2 SLC30A7 ABL1 CFAP58 PLA2G3 IL17RB TIGD7 ANG CRELD1 H2BC7 CALY SNURF CCKBR TSSK6 L3HYPDH KBTBD12 EDF1 PIPOX SOX4 CALM1 FBXL4 TMEM218 FMN2 PTTG1IP
SIPA1L1 SYNDIG1 G6PC3 MAP3K13 PCBP1 YWHAB RPL5 COX7A2 USP32
